Gene list: GSE247159 2 V 3 METFORMIN HUMAN
Species: Homo sapiens
Database: Enrichr library RummaGEO DrugPerturbations 2025
Study: GSE247159
Set type: genes differentially expressed after treatment with a drug or compound
Resource: https://rummageo.com/

Up-regulated or higher (5):
ADAMDEC1, DAPK1, MMP28, CXCL9, PLA2G7
